Organism: Homo sapiens
Source: Enrichr library LINCS L1000 Chem Pert
Set type: genes differentially expressed after treatment with a drug or compound
Resource: https://clue.io/

Up-regulated or higher (82):
ACKR4, ACTL7A, ADAMTS8, ADCK2, ADRA1A, AK2, AKTIP, ALDH3A2, ARL2BP, ARMCX6, AZGP1P1, BAZ2A, BIRC5, CAPZA2, CARD8, CCDC92, CCR1, CD24, CD7, CDC40, CEP85, CNOT3, CNPPD1, COCH, CTRB2,
DNAI2, DOHH, DPYSL4, ENTPD4, EPB41L1, FAM149B1, FAM234B, FGA, GINS3, GNL3L, GSAP, GSN, HTR2C, HTR3A, IDUA, IFI44L, IFNA14, IGF2R, IGFALS, IL16, IL22RA1, ITPK1, JAK1, KCNK15, KCNQ2,
KLK10, LAPTM5, LILRB3, LOC100507619, LY75, MBNL1, MDN1, MX2, NOL7, NOX4, NPFF, NRG1, OGT, PID1, PLSCR2, PODXL, POP5, PRKX, PRY, PSG3, RFX1, SLC29A1, SLC38A6, SLC38A7, SPINK2,
SRC, TAPBPL, TDRD3, TPI1, ULK2, VIPAS39, ZKSCAN5

Down-regulated or lower (145):
CTLA4, ANKRD12, ZNF451, GABRB3, GATA3, LPCAT4, GALNT3, NFE2L2, HLF, MIF, CRADD, GYPB, B9D2, DLG3, AQP1, SGF29, ATG9A, GBP2, CCDC106, GRWD1, CLDN3, ASIC2, BCAT2, MAPKBP1, CCKBR,
PKP3, ASMT, EPB41L1, HK1, HMGCS1, CST2, CD55, RAP1GAP, ARHGEF17, PUM2, BABAM2, RBM6, PSME2, EIF5A2, CCPG1, KIF2C, TPD52L2, CRY2, ARTN, ADCY9, CACYBP, CALCOCO1, GSTZ1, APEH, MAN2B1,
HMG20B, BIRC2, CORO2B, FAM13A, CLN3, KNG1, CASP3, FRZB, ABLIM1, NUP93, ZNF132, PMM2, ALDH3B1, CLCN7, ADM, DLEC1, CACNB1, LIN7A, CDHR1, COL8A1, ABCF3, HLTF, C6orf47, FTSJ1, EP300,
SKIC2, DRAP1, RXYLT1, MISP, AKAP13, RAB3GAP1, GP2, DHRS9, UBE2L6, DCAF11, CTTN, PRB1, NIPSNAP1, HNRNPH2, RBM15B, CHRNG, DBP, HMBS, CADM4, ATP9B, KHDC4, CENPM, AFF1, CCND2, ACAA2,
ARF4, BTF3P11, ACO2, ALOX5AP, LAMA3, INPP1, EPM2A, CASP10, FOXO4, ABCC6, COPZ1, CORT, TP53, MPC2, TMEM109, BLCAP, APC, SLC37A4, NPRL2, CLDN7, DPYD, ALDH9A1, CIRBP, GNPDA1, ADCY2,
PLK1, PPP1R17, NUP133, DNAJC2, ERLIN1, PLEKHJ1, BMP7, ACAP1, ABCG1, DYNC1LI2, SCRN1, ADAMTS9, GGCX, OGT, DTL, AP1M2, CD81, DNAJC12, AKR1C1, CCNL1

Gene list: CPD001 PC3 24H-sulfaguanidine-10.0
